# OVOL2 OE MDA HUMAN GSE51975 RNASEQ DOWN

Organism: Homo sapiens
Source: ChEA3 benchmark signatures
Content: genes that go down after a single transcription factor is knocked out, knocked down or overexpressed (GEO study)

Genes (421):
DHFR MCM3 DYNC2I2 PTX3 RPS17 TOMM40 ACTN1 SEPTIN11 SLC7A5 SNAPC1 SNRNP70 MT-ND4 CDK4 NUCKS1 SMAD3 AP2M1 TAF15 RPL28 DRAP1 RPL35 GLO1 ATP5F1A PTPRJ MAP7D3 OAZ1
RPS2 YBX1 CCT3 SRSF3 UBA1 ERCC2 CUTA CSE1L ANXA6 TLN1 PCNX4 NUMA1 ANXA1 PTPN1 KIFC1 MCM4 APMAP UHRF1 PPM1G RRM1 C1QBP TWSG1 DDX5 RPS11 POLR2B
RPL13A AHCY MT-CO3 SUPT16H RPLP0 CCT5 HSPA9 NACA NAP1L1 SNRPB LDHB NUP153 TOP2A SLC25A6 TMEM109 DUSP6 RPSA GNL3 TRIM28 OGFRL1 F2RL1 RBMX RAVER1 RPS3A HNRNPDL
FLNC RPS4X TK1 ACTN4 NCAPD2 PDIA4 IGFBP7 ADAM10 TPI1 LTBP4 USP22 COX8A PKM RPL8 FBL ID1 PRDX3 PCBP2 SMC1A WDR6 RPS16 UBB YWHAE PTBP1 CCT4
RPS7 HNRNPA3 ANXA5 ILF3 PNN SLC39A7 CYP1B1 IL11 MTHFD1 COL12A1 HSP90AA1 TCF19 MORC4 TEAD1 BAG6 AXL NFIC MYO1E ZYX HP1BP3 RPL27 PPIA HNRNPC LOXL4 HSP90B1
FOXP4 GNG12 NSD2 COL13A1 RPL37A NOP56 DHX9 TUBA1B POGLUT3 UCP2 NASP HNRNPK HNRNPH1 MBOAT7 RPL19 DKK1 GPX1 BMP4 RPS3 SURF4 TUBB2A SMC3 STIP1 ADGRF5 FGFR1
CTNNAL1 RHOBTB3 RPS18 NCAPG2 EHD2 GSTP1 POM121C SLC4A2 TNFRSF21 CCN2 RPS6 PAPSS2 TXNDC5 TXNRD1 GNAS STMN1 EIF4A1 ADAMTS15 ITGA3 SLC20A1 STT3A FOSL1 RPL23A AGPAT1 RPL23AP42
AP2A1 UBE2S RPS8 NCEH1 BANF1 SERINC2 HNRNPA2B1 RPL17 POLR2E CCNI RPS15 RPS10 FOSL2 H2AZ1 HNRNPAB MYADM GPX4 HNRNPA1 CTSD SERBP1 EPN1 MT-CO1 RPL37 NRP1 SRSF10
PRMT1 CLUH NUSAP1 FLOT1 NCAPD3 LMNB2 ARHGDIA CD99 SYDE1 HEG1 DNAJA1 HNRNPR ASXL1 PGAM4 RPL26 IPO7 P3H2 HMGB2 RPL7L1 HSPA8 ZFP91 EEF1G CDCA7L PHLDA1 PRPF19
HSP90AB1 IGFBP4 MTCH1 RRM2 H2AZ2 DUSP4 HNRNPUL1 PRKCA OSBPL3 VIM MATR3 GAPDH MAT2A RPL7A APLP2 RRBP1 ELOVL5 ZWINT KPNB1 FOXM1 RPL23 BCL2L1 EIF4A2 PPME1 GANAB
EIF3B RPL35A LAMC1 RSL24D1 HNRNPL CEP170 MICAL2 HSPD1 ATAD2 MMP24OS AMOTL2 CCT6A COL18A1 FEN1 SLC25A3 SHC1 PRPF8 HMGB1 EIF6 RPL5 WDR1 MYEOV NONO BIRC2 EIF5A
HMGN2 BUB3 U2AF2 EMP3 XPO1 RPS24 RPL41 TNPO2 TPX2 TRA2B TUBB4B AQP1 RPL7 HNRNPU P3H1 RPL31 MCFD2 NUP62 XRCC5 GALNT10 FST POLR2L RAD21 BSG SRSF2
IMPDH2 TGOLN2 CD55 YWHAQ DYNC1H1 EFEMP1 RPL4 LENG8 DDX3X SUGP2 RPL36 PAICS LIMCH1 TGFB2 G6PD ADGRE5 RCN1 EFTUD2 FUS XRCC6 TRAM2 DDX39B ARHGAP35 RPL12 NPM1
KIFC3 MCM7 RPL3 CAVIN1 RPL18 LGALS1 CERS2 SLC1A5 ATP5F1B PTTG1 EHD1 EEF1D RPS19 CKAP4 NUP188 LAMP2 CCT7 H2AX MATN2 TIMP3 RPS5 HNRNPM SRRM2 COTL1 IL6ST
LASP1 RPL32 DNMT1 SLC29A1 F2R RPL18A TYMS NUCLEOLIN PAK2 SFPQ IKBIP CCND1 SLC16A3 PRRC2A PFN1 KHDRBS1 EWSR1 DEK LMNB1 ATP5MC2 SAE1 CIRBP SEPTIN9 DDAH1 RPL29
PA2G4 PTMA CDC50A CD82 CAV1 RPS25 RUVBL2 SSRP1 RPL11 FSTL1 UBAP2L ECT2 HMGA1 TMPO CCDC88A ACO1 MAP1B AJUBA RPLP1 ATP2A2 MTCL2 IRS1 CALM3 DNMBP CALU
SRSF1 CCN1 ANP32E PLAU RPL6 GALNT2 AKT1 NAMPT CRIM1 IPO5 EIF4G1 RACK1 RPLP2 POFUT1 PARP1 ENO1 AP1M1 POMZP3 HNRNPD EEF2 RPL9P8
